Organism: Homo sapiens
Source: Enrichr library LINCS L1000 Chem Pert
Set type: genes differentially expressed after treatment with a drug or compound
Resource: https://clue.io/

Up-regulated or higher (128):
ASPN, CLOCK, RFC5, CHEK2, EZH1, ABRAXAS2, NPM1, GABRA4, ZSWIM1, CPD, ACO2, CYP2R1, GNG5, AKR1C2, NR0B1, HLA-DQB1, MAPRE3, TGM2, SLC27A3, ATG12, ERLIN1, CYP1A2, C2CD5, VEGFA, ZXDB,
ACTN2, CCDC144A, CRTAC1, PSG1, BTF3P11, WASHC3, LHX3, ASRGL1, GTSE1, ZWILCH, ITGA10, EPOR, DIAPH1, ASGR2, CACNA2D3, ZSCAN5A, TCP11L1, EN1, EPN2, CSF3, ASCL1, DHX8, CBLL1, BRCA2, PTGES,
CASP1, CASP10, OSM, APOC1, CDHR1, CASP6, CEP164, TCF20, HEXIM1, GADD45A, ELAC2, HUS1, DCAF10, APOE, PSMA7, ING1, CAMSAP2, CSHL1, ATP2C1, COPS8, SDHAF3, GCM2, GUF1, CBFA2T3, RPS6,
GCFC2, PEG3, NRG1, C5, DCTN5, MRPL19, DSE, CGGBP1, ZXDC, ZNF706, CELSR3, KAZN, SMC1A, DNMT3L, DDX19A, ZWINT, BMP7, PRPH, FRS3, INF2, RPA2, GNB1, ALMS1, ANP32A, APOC4,
OTOF, FSCN1, GDI2, CCL25, APEH, FUS, UBL4A, NR0B2, CTF1, PRG4, ZNF821, OXSR1, PLS1, CALM1, UTP25, SPATA6, GOLGB1, SPEN, DNAH9, ANPEP, ITGA8, SYTL2, PRX, CEP76, HK1,
CDH3, MPC2, CPED1

Down-regulated or lower (265):
ADAM17 CPA2 ODR4 APC2 CDK12 CATSPERG CHRM5 WSB2 EIF3M EHMT1 KNG1 CARMIL1 DKC1 COL19A1 RECK ASB1 CEP85 ARHGEF2 CCDC92 RSRP1 FTSJ1 ZNF79 CNTLN GNAI3 ACTR5
HROB FAM149B1 GTF2A1 C1QB KIFBP RBM48 LDB3 ANKRD2 ELOC AAGAB MYDGF CDC14B DIDO1 EXO5 CSPG5 CD6 DKK3 AKR1C3 COPS8 AGK ATP5MJ PXN ADCK2 HNF4A COPZ2
HLF CAV1 CDC14A CD36 ASIC2 ANXA11 CDKL5 CALR POP4 H2BC5 ZSCAN12 ACAD8 SATB1 MIA2 POLG2 GGA1 CRYBB1 BABAM2 ACKR1 WNT7A SLC5A6 GFI1B HTRA1 ARHGAP25 HLTF
DEGS1 C11orf71 EML3 SLC35F2 BLZF1 FIRRM NALF2 ACSBG1 AKT1 INKA2 CMKLR1 HCG4 CIZ1 DDX3X CHRNA4 ACOX1 WASF3 AGA GPR88 CPD ACAA2 RFNG NOP14-AS1 KNOP1 GTF2E2
LYRM1 CALHM2 NUP62 RNH1 ASB8 ARID5B CEP170 AIMP2 ATP8B4 ADCY1 CBLB TEK BHMT CDC16 GRM1 ADRB2 MAPKAPK2 CHML ZPBP IKZF4 RPL39L GTSE1 GAPDH SNHG32 CD7
CCL5 BBX FDFT1 DNAJC1 OXCT1 KCTD5 BGN GMFB ME2 STAT5B AP1M2 CRK IDH3G SH3BP5 CPS1 TEX41 HKDC1 AP4E1 CTDP1 ADARB1 PSMD9 LSR CEP68 ITIH4 GPATCH3
CDC27 CCL18 SPP1 AMPD2 F7 NUS1P3 NFATC4 HCN2 DUSP22 CPNE6 CHD8 ABCC6 TSPAN3 TP53BP1 ATF7IP CDKN2D ADSL CEP135 P4HA2 ARHGEF16 APPBP2 ABCF2 ESRRA N4BP2L2-IT2 CLU
COL10A1 WNT6 NQO1 CHD7 BLCAP BBS9 CLN3 AKT3 CCDC81 ZC2HC1C BTBD3 CADM4 MTCL1 SOX11 HMGCS1 FNDC4 DNAJC22 CD28 OGFRL1 GSTM1 CCNC CDC20 CR2 DAXX USP22
NOTCH1 PIGB CHST3 CRISP3 DYNLL1 DOP1A FLAD1 DPY19L2P2 MYL9 AMPD1 CCNA1 ABCC8 BTD VGLL4 ARRB2 EEF1D ACOX3 ADAR ELAVL4 LINC00574 RNMT DRD1 SLITRK2 SLC37A4 ENPP1
GET1 FLJ42627 AP3D1 NUP133 APBB2 ZNF10 ATP2C1 GMNN TMED10 RPL12 ASF1A NAXD ENSA BIRC7 COX7C XBP1 PDE4DIP RAC2 NOLC1 COPE BCLAF1 ATF4 AASS GRN CARTPT
SPAG7 CREM PTPN1 COPS7B COPZ1 HLA-DMA DNPH1 BBIP1 HEBP1 ALPL PUF60 GORASP2 DRAM1 SMNDC1 API5

Gene list: CPC006 HA1E 24H-tyrphostin ag 1478-56.78
